Gene list: Marine Products 4A 4D GSE132500 2
Species: Homo sapiens
Database: Enrichr library RNAseq Automatic GEO Signatures Human
Study: GSE132500
Set type: genes differentially expressed between conditions of a GEO RNA-seq study

Up-regulated or higher (250):
ABCB10, ABR, AC112497.1, ADGRF4, ADI1, AKR1B10, ALDH1L2, ALDH3A1, ANK2, ANKHD1-EIF4EBP3, ANXA10, AP1S2, ARPC1A, ARSJ, ASNS, ATF5, ATP6V0E1, ATP6V0E2, AVEN, AXL, B4GALT6, BCAR3, BCAT1, BCL7B, BEND6,
BLOC1S6, BMAL2, BRPF3, CABLES1, CACNG4, CALM1, CAPN2, CBFB, CCDC112, CCDC85B, CCL2, CCN1, CCNE1, CCZ1, CCZ1B, CD59, CDC25B, CDC42EP3, CDH4, CEBPG, CETN2, CHAC1, CHMP3, CHMP4C, CLCF1,
CLMP, CMTM3, CNDP2, COMMD3, COTL1, COXFA4L2, CPA4, CROT, CSF1, CTD-2135J3.4, CYP1A1, CYP1B1, CYRIB, DDAH1, DHFRP1, EEF1A1, EEF1B2, EGR1, EHD1, EIF4EBP1, EPAS1, EPC2, EREG, EXT1, FBXW10,
FDPS, FEZ2, FIBP, FJX1, FKRP, FOSB, FOSL1, FTH1, FTL, G6PD, GABRA5, GALE, GALNT13, GARS1, GCLM, GCNT3, GGT2P, GLS, GPX1, H2AC6, H2AX, H2BC19P, H2BC21, H3-3B, HES1,
HGH1, HMGA1, HMGB2, HMGN2, HMOX1, HTR1D, IDI1, IFI16, IFT57, IGFN1, IRAK1, ITFG2, JUN, KCNF1, KCTD1, KLF2, L3MBTL2, LRFN4, LRRC75A, LSS, LYPD1, MALL, MBD3, MC4R, MCOLN3,
MGST1, MIR9-1HG, MLKL, MLLT11, MOK, MPC1, MRPL1, MT-CYB, MT-ND4, MT2A, MTHFD2, MYC, NALCN, NAMPT, NAP1L3, NDUFA6, NDUFAF2, NEFL, NETO2, NIBAN1, NKX2-5, NPC2, OAT, ODC1, ORC6,
PARVA, PCDHGC4, PEA15, PGAM1P7, PHGDH, PHLDA2, PITHD1, PITX1, PLAU, PLPBP, POGLUT1, POM121, PPCS, PPIF, PRKCE, PRXL2B, PSAT1, PSMC1P1, QRICH2, RAB27B, RABIF, RAD17, RAP1GAP, RARS2, RBM3,
RGPD5, RHOB, RHOBTB2, RND3, RO60, ROR1, RP11-385D13.1, RP11-529K1.3, RP11-542C16.2, RP11-561B11.2, RP2, RP4-734P14.4, RPL21, RPL6, RPL7, RPS12, RRAS2, RUFY1, RUNX2, SBDSP1, SELENOT, SERPINB8, SESN2, SFN, SH3KBP1,
SIPA1L2, SLC1A4, SLC20A1, SLC23A3, SLC25A33, SLC30A1, SLX1A, SMARCA2, SMIM10L1, SNTB1, SOX12, SP140L, SPP1, SPRY2, SQSTM1, STC2, STRADB, STS, SULT1C2, SYDE2, TAX1BP3, TCEAL9, TDP2, TGFA, THAP12,
THBD, THSD1, TIPARP, TLNRD1, TMBIM4, TNFRSF12A, TRIB3, TRIML2, TRNP1, TSPAN15, TTL, TTLL12, TUBA1A, TUBB3, UBE2D4, UBE2Q1, UBE2Q2, UCHL1, ULK3, VLDLR, YDJC, ZNF469, ZNF639, ZNF721, ZNF777

Down-regulated or lower (250):
ABC7-42404400C24.1, ABCA1, ABCC6P2, AC006538.4, AC026348.1, ADGRG2, AKAP12, ANXA6, AOPEP, APOC1, APOE, ARRB1, ASB4, ATP1B3, AXIN2, B3GNT9, BACH2, BLOC1S5-TXNDC5, BORCS6, BSCL2, CA9, CADM1, CAND2, CCDC80, CCND3,
CDC42BPG, CDC50A, CDC50B, CDH1, CEMIP2, CGN, CKB, CLU, CNTN1, COL11A1, COL26A1, COL4A1, COL4A2, COL4A4, COL5A1, COL5A2, CP, CPEB4, CPN1, CPS1, CRISPLD1, CSDC2, CTSV, CXADR, CYB5B,
CYB5R2, CYP4F3, DAB2, DAPK1, DCDC1, DEPDC7, DGKD, DKK1, DNAJC22, DNHD1, DNMT3B, DOT1L, EDARADD, EDEM2, EDN1, EGLN1, ELFN1, ELOVL2, ELOVL3, EPCAM, EPHA7, FAM13A, FBLN1, FBLN5, FBXL21P,
FGA, FGB, FGD3, FGFR1, FGFR4, FGG, FLNC, FLRT3, FMNL1, FN1, FNDC3B, FOXK1, FXYD2, FZD5, GALNT4, GIPC3, GJA1, GPR20, GPX2, GPX3, GRAMD1B, GRIP2, GTF2IP4, HAS2, HEATR5A,
HILPDA, HLA-DMB, HNF4A, HSPA2, IGFBP1, IGFBP3, IGFBP7, IGSF10, IL22RA1, INSL4, ISG20, ITGA11, ITGA2B, ITIH5, JUP, KIRREL2, KLF9, KRT4, KSR1, LARGE2, LBH, LMO7, LTBP1, MAK, MATN3,
MDK, MEGF9, MEIOB, MGAT3, MICAL2, MLXIP, MMD, MPP2, MUC1, MUC16, MUCL3, MYCL, MYL9, MYLIP, MYO10, MYOCD, NEB, NEDD9, NES, NHERF4, NID1, NKD1, NPTX1, NR4A1, NR4A2,
NR4A3, NRP2, NTRK3, OAS1, OLFML2A, OSMR, P3H2, PALM3, PDE3A, PDIA4, PFKFB4, PGBDF, PIGCP1, PIGO, PLA2G4A, PLBD1, PLEKHG2, PLEKHH2, PLXND1, PMEPA1, PON1, PPFIA4, PRDM1, PROCR, PRODH2,
PROM2, PRR5L, PTBP3, PTGS2, PTPRJ, RAB3B, RAPGEF5, RBM20, RBM24, RERE, RGCC, RHPN2, RNF43, RP11-298I3.5, RP11-383G6.4, RYR1, SALL4, SCD, SEMA6B, SERPINA6, SERPING1, SERPINI1, SH2D2A, SLC23A1, SLC26A10P,
SLC2A3, SLC39A10, SLC45A4, SLC4A7, SLC52A1, SLC7A7, SLN, SMIM24, SNAP25, SPAG4, SPTB, SREBF1, STOM, SULT2B1, SUSD2, SYNPO2, SYP, SYT11, SYT12, SYT13, SYTL5, TAGLN2, TCP11L1, TENM3, TF,
TFCP2L1, TFEC, TGFBI, TGFBR3, THEMIS2, TLCD2, TM4SF1, TM4SF4, TMC7, TMEM253, TMEM41B, TNFSF15, TNNC1, TNS1, TP63, TRIM46, UPK3B, URB1, VASP, VCAN, VIL1, WWTR1, XBP1, ZMYND8, ZNRF3
